Organism: Homo sapiens
Source: Harmonizome dataset Tahoe Therapeutics Tahoe 100M Perturbation Atlas
Set type: drug perturbation
Association: gene-drug perturbation associations by differential expression of gene following drug perturbation
Measurement: gene expression by RNA-seq

Increased expression (100):
- FN1 (fibronectin 1)
- BHLHE40 (basic helix-loop-helix family member e40)
- CCNL1 (cyclin L1)
- TMSB4X (thymosin beta 4 X-linked)
- VEGFA (vascular endothelial growth factor A)
- CALR (calreticulin)
- NDRG1 (N-myc downstream regulated 1)
- PTMA (prothymosin alpha)
- MYH9 (myosin heavy chain 9)
- PLAU (plasminogen activator, urokinase)
- FAM13A (family with sequence similarity 13 member A)
- PLEC (plectin)
- NAMPT (nicotinamide phosphoribosyltransferase)
- RNF145 (ring finger protein 145)
- HSPA8 (heat shock protein family A (Hsp70) member 8)
- SEC23A (SEC23 homolog A, COPII component)
- DDIT4 (DNA damage inducible transcript 4)
- KMT2E (lysine methyltransferase 2E (inactive))
- ELF3 (E74 like ETS transcription factor 3)
- UBA6 (ubiquitin like modifier activating enzyme 6)
- SREK1 (splicing regulatory glutamic acid and lysine rich protein 1)
- ADAR (adenosine deaminase RNA specific)
- HLA-B (major histocompatibility complex, class I, B)
- HNRNPH1 (heterogeneous nuclear ribonucleoprotein H1)
- RBM25 (RNA binding motif protein 25)
- G0S2 (G0/G1 switch 2)
- RBM39 (RNA binding motif protein 39)
- RSRC2 (arginine and serine rich coiled-coil 2)
- MDM2 (MDM2 proto-oncogene)
- AHDC1 (AT-hook DNA binding motif containing 1)
- DYRK1A (dual specificity tyrosine phosphorylation regulated kinase 1A)
- NFKBIA (NFKB inhibitor alpha)
- FTH1 (ferritin heavy chain 1)
- TRA2B (transformer 2 beta homolog)
- B4GALT5 (beta-1,4-galactosyltransferase 5)
- DHX15 (DEAH-box helicase 15)
- TPR (translocated promoter region, nuclear basket protein)
- EEF2 (eukaryotic translation elongation factor 2)
- YBX3 (Y-box binding protein 3)
- CNBP (CCHC-type zinc finger nucleic acid binding protein)
- ISG15 (ISG15 ubiquitin like modifier)
- LAMB3 (laminin subunit beta 3)
- NPM1 (nucleophosmin 1)
- PPP1R15A (protein phosphatase 1 regulatory subunit 15A)
- PAPOLA (poly(A) polymerase alpha)
- TSC22D2 (TSC22 domain family member 2)
- DHX9 (DExH-box helicase 9)
- COPA (coat protein complex I subunit alpha)
- FXR1 (FMR1 autosomal homolog 1)
- SEMA3B (semaphorin 3B)
- MXD1 (MAX dimerization protein 1)
- TNIP1 (TNFAIP3 interacting protein 1)
- MARCHF6 (membrane associated ring-CH-type finger 6)
- NFKBIZ (NFKB inhibitor zeta)
- GPX4 (glutathione peroxidase 4)
- SLC2A1 (solute carrier family 2 member 1)
- RPL37A (ribosomal protein L37a)
- B2M (beta-2-microglobulin)
- SLMAP (sarcolemma associated protein)
- UPP1 (uridine phosphorylase 1)
- PPP2R2A (protein phosphatase 2 regulatory subunit Balpha)
- MIER1 (MIER1 transcriptional regulator)
- LRRFIP2 (LRR binding FLII interacting protein 2)
- GPBP1 (GC-rich promoter binding protein 1)
- LUC7L3 (LUC7 like 3 pre-mRNA splicing factor)
- PLAUR (plasminogen activator, urokinase receptor)
- ENO2 (enolase 2)
- NUP58 (nucleoporin 58)
- HLA-A (major histocompatibility complex, class I, A)
- CCNY (cyclin Y)
- CXCL8 (C-X-C motif chemokine ligand 8)
- TMED9 (transmembrane p24 trafficking protein 9)
- PRRC2C (proline rich coiled-coil 2C)
- TRA2A (transformer 2 alpha homolog)
- SUPT5H (SPT5 homolog, DSIF elongation factor subunit)
- PPP1R15B (protein phosphatase 1 regulatory subunit 15B)
- EIF4H (eukaryotic translation initiation factor 4H)
- PNN (pinin, desmosome associated protein)
- MSN (moesin)
- SETD5 (SET domain containing 5)
- TAF15 (TATA-box binding protein associated factor 15)
- YTHDC1 (YTH N6-methyladenosine RNA binding protein C1)
- MSMO1 (methylsterol monooxygenase 1)
- KDM3A (lysine demethylase 3A)
- SF3B1 (splicing factor 3b subunit 1)
- GARS1 (glycyl-tRNA synthetase 1)
- SPAG5 (sperm associated antigen 5)
- CLINT1 (clathrin interactor 1)
- HOOK2 (hook microtubule tethering protein 2)
- RBM5 (RNA binding motif protein 5)
- HDGF (heparin binding growth factor)
- SLC2A3 (solute carrier family 2 member 3)
- TPM3 (tropomyosin 3)
- TFG (trafficking from ER to golgi regulator)
- RBPJ (recombination signal binding protein for immunoglobulin kappa J region)
- ADM (adrenomedullin)
- MAL2 (mal, T cell differentiation protein 2)
- MKRN1 (makorin ring finger protein 1)
- RPN1 (ribophorin I)
- QSOX1 (quiescin sulfhydryl oxidase 1)

Decreased expression (100):
- HSPA5 (heat shock protein family A (Hsp70) member 5)
- ITGA2 (integrin subunit alpha 2)
- GAPDH (glyceraldehyde-3-phosphate dehydrogenase)
- UBC (ubiquitin C)
- POTEF (POTE ankyrin domain family member F)
- S100A6 (S100 calcium binding protein A6)
- TMSB10 (thymosin beta 10)
- ENO1 (enolase 1)
- ZSWIM6 (zinc finger SWIM-type containing 6)
- AHNAK (AHNAK nucleoprotein)
- RPLP1 (ribosomal protein lateral stalk subunit P1)
- FTL (ferritin light chain)
- ASPH (aspartate beta-hydroxylase)
- LPP (LIM domain containing preferred translocation partner in lipoma)
- RPLP0 (ribosomal protein lateral stalk subunit P0)
- SAMD4A (sterile alpha motif domain containing 4A)
- RPL34 (ribosomal protein L34)
- PABPC1 (poly(A) binding protein cytoplasmic 1)
- KRT7 (keratin 7)
- TM4SF1 (transmembrane 4 L six family member 1)
- TPT1 (tumor protein, translationally-controlled 1)
- LMO7 (LIM domain 7)
- RPS27A (ribosomal protein S27a)
- ANXA2 (annexin A2)
- CANX (calnexin)
- VIM (vimentin)
- CTNNA1 (catenin alpha 1)
- EXT1 (exostosin glycosyltransferase 1)
- DCBLD2 (discoidin, CUB and LCCL domain containing 2)
- LIMCH1 (LIM and calponin homology domains 1)
- ALCAM (activated leukocyte cell adhesion molecule)
- ERBIN (erbb2 interacting protein)
- RACK1 (receptor for activated C kinase 1)
- MAP4 (microtubule associated protein 4)
- IFI27 (interferon alpha inducible protein 27)
- EFNA5 (ephrin A5)
- LOC112694756 (uncharaterized LOC112694756)
- S100A10 (S100 calcium binding protein A10)
- HMGA1 (high mobility group AT-hook 1)
- PARP14 (poly(ADP-ribose) polymerase family member 14)
- VCL (vinculin)
- GBE1 (1,4-alpha-glucan branching enzyme 1)
- FNDC3B (fibronectin type III domain containing 3B)
- CD2AP (CD2 associated protein)
- CCND1 (cyclin D1)
- MYO1E (myosin IE)
- RPL35A (ribosomal protein L35a)
- CD55 (CD55 molecule (Cromer blood group))
- EGFR (epidermal growth factor receptor)
- CAPN2 (calpain 2)
- DTNA (dystrobrevin alpha)
- RHOA (ras homolog family member A)
- MAP1B (microtubule associated protein 1B)
- ZBTB20 (zinc finger and BTB domain containing 20)
- RPL8 (ribosomal protein L8)
- UGDH (UDP-glucose 6-dehydrogenase)
- ATXN1 (ataxin 1)
- CD44 (CD44 molecule (IN blood group))
- FHIT (fragile histidine triad diadenosine triphosphatase)
- ABL2 (ABL proto-oncogene 2, non-receptor tyrosine kinase)
- RPL27A (ribosomal protein L27a)
- INPP4B (inositol polyphosphate-4-phosphatase type II B)
- LDHA (lactate dehydrogenase A)
- PATJ (PATJ crumbs cell polarity complex component)
- SEC31A (SEC31 homolog A, COPII component)
- IGFBP3 (insulin like growth factor binding protein 3)
- KRT19 (keratin 19)
- SH3KBP1 (SH3 domain containing kinase binding protein 1)
- DDX60 (DExD/H-box helicase 60)
- TPM4 (tropomyosin 4)
- RPS24 (ribosomal protein S24)
- GOLGB1 (golgin B1)
- CALM2 (calmodulin 2)
- SVIL (supervillin)
- ERO1A (endoplasmic reticulum oxidoreductase 1 alpha)
- FBXO32 (F-box protein 32)
- RAB11FIP1 (RAB11 family interacting protein 1)
- RALGPS2 (Ral GEF with PH domain and SH3 binding motif 2)
- RASAL2 (RAS protein activator like 2)
- TAX1BP1 (Tax1 binding protein 1)
- SQSTM1 (sequestosome 1)
- NF1 (neurofibromin 1)
- TXNRD1 (thioredoxin reductase 1)
- VGLL3 (vestigial like family member 3)
- RPL30 (ribosomal protein L30)
- RPL23 (ribosomal protein L23)
- TJP1 (tight junction protein 1)
- ARL6IP1 (ARL6 interacting reticulophagy regulator 1)
- ASH1L (ASH1 like histone lysine methyltransferase)
- GNB1 (G protein subunit beta 1)
- ERC2 (ELKS/RAB6-interacting/CAST family member 2)
- CTNNB1 (catenin beta 1)
- BLZF1 (basic leucine zipper nuclear factor 1)
- VMP1 (vacuole membrane protein 1)
- RPL14 (ribosomal protein L14)
- ARHGAP20 (Rho GTPase activating protein 20)
- LRBA (LPS responsive beige-like anchor protein)
- HDLBP (high density lipoprotein binding protein)
- CCSER1 (coiled-coil serine rich protein 1)
- EPCAM (epithelial cell adhesion molecule)

Gene list: Topotecan (hydrochloride)_NCI-H2347
Topotecan (hydrochloride) perturbation in NCI-H2347 cell line (Tahoe Therapeutics)
